# STK17A

Organism: Homo sapiens
Source: Harmonizome dataset LINCS L1000 CMAP CRISPR Knockout Consensus Signatures
Set type: gene perturbation
Association: gene-gene associations by differential expression of gene A following perturbation of gene B
Measurement: gene expression by L1000 assay

serine/threonine kinase 17a. This gene is a member of the DAP kinase-related apoptosis-inducing protein kinase family and encodes an autophosphorylated nuclear protein with a protein kinase domain. The protein has apoptosis-inducing activity. [provided by RefSeq, Jul 2008] (NCBI Entrez Gene Database, 9263)

Increased expression (250):
PCNA, LTF, S100A8, NVL, SCGB2A1, RARRES1, NT5E, GRB7, GCH1, S100A9, IGFBP2, GABRP, IL1RN, RGS10, ECM1, MME, ARID4A, CKS2, TIMM9, PRKAR2B, KLK6, GMDS, TUBB2A, SCGB2A2, CDCA4,
TCL1A, MMP9, E2F2, HAL, CEACAM1, BCL2A1, BPHL, SLC6A14, COG7, SERPINA3, PADI2, MT1H, TYMS, TRIB2, FXYD3, HMGA1, TFF1, S100A7, CAMK2N1, EREG, SNHG32, RPL14, MT1G, GSTO1, AHCY,
ACTA2, CLDN3, BAMBI, F2RL1, CEMIP, AK4, MT1HL1, SLC5A6, GREB1, GINS1, CSTA, DLK1, HTRA1, TCN1, CD58, S100P, RPL36, RFNG, RGS4, TP53, ADM, S100A14, SUCLG2, CXCL13, PPBP,
CCNG1, PIP5K1B, PYCARD, CEACAM5, SAT1, BIK, AMPD3, RHCG, SCGB1D2, TBC1D4, MUC5B, S100A12, ATP5MJ, CREB3L1, FPGS, HMGB2, RPS5, CD36, LGALS3BP, MUC5AC, GPX1, ATP7B, AGTR1, MS4A1, HNRNPL,
MARCKSL1, KRT23, ATOX1, CAPN3, HSD11B2, PI3, SCNN1A, IKBKE, CASP7, THBS1, ADORA2B, PIGR, MREG, CA12, POLE2, IMPDH2, CDH1, CD59, MYH10, ZNF395, NEBL, RAB25, MMP12, GUCY2C, OXTR,
PCLAF, GNB2, RPS27L, KCNN4, DIP2C, LCN2, CDT1, MEIS1, THOC7, LIG1, SERPINB3, ENO2, DHCR7, DYNLL1, TBCA, MT2A, SPARC, G3BP1, CTSB, SERPINB9, CCDC85B, DNAJC15, PPA1, POLR2I, RPS6KA1,
KLK10, EYA2, EHF, IVNS1ABP, PRG2, CYP1A1, DDX11, RPS9, PLAUR, SLC44A4, CDC20, FABP5, CCL20, CUTA, FABP1, COL6A3, BMERB1, F3, MYB, PLOD2, CNTN1, PTGER3, CDH3, SERPINA5, OAT,
TSPAN1, SLC25A46, SPRR3, MYBPC1, UROS, PODXL, VSNL1, EIF4B, PHLDA1, PSMB9, PTGES, IL33, TCTN2, PTOV1, PLIN3, NOP53, DSP, MBOAT2, G6PC1, RFK, MPO, PHF11, NDUFB1, MISP, EIF3F,
IER5, GAPDH, MRPL17, CXCL3, MAP2K3, TGFB1I1, GDI2, IER3, PLAAT4, RPS14P3, NPY, FUT3, TBCB, BBLN, BIRC5, SPRR1B, MUC2, HOXB2, ESD, COG4, UCHL3, SERPINA1, COX5A, PGAP3, TRIAP1,
TNFSF10, CLEC11A, SMARCD2, GINS2, SCEL, OSBPL8, CIAO3, MMP1, CLDN7, LRIG1, CNIH3, NXT1, MTARC1, MRPL23, ETHE1, DPEP1, MRPS16, ASRGL1, ETFB, IFITM3, FRMD4B, C3, PSMG2, MRPL57, LAMB1

Decreased expression (249):
ADIRF, HSPB8, CYP4B1, SLC38A1, FBLN1, ELN, PTGER4, FRY, PPP1R3C, CCL2, RGS1, PMP22, CLU, GATM, LIMCH1, PIR, P3H2, ASS1, DHRS2, SLC7A11, F13A1, MMP2, PLA2G2A, ASNS, NIT1,
AKR1C3, EMP2, COL14A1, XYLT1, AKAP8, NPTX2, TMSB15A, CD69, TM4SF1, NDNF, CHAC1, ID4, NOTCH2NLA, SLIT2, CPA3, TPSAB1, QKI, SYNE1, MPPED2, LEPR, GPM6B, CD99, DAPK1, TNS1, TRIB3,
C1QB, FZD2, ADAMTS1, CTSZ, GNG11, ITGBL1, RHOBTB3, KIF20A, CCN3, SC5D, ABCC1, REEP1, MT1M, BEX3, CACNA2D2, NTRK2, ATF3, SPP1, CBS, STK26, DDIT3, ESYT1, HPGD, ACKR1, KLF9,
RNASE1, PIGB, CD302, RAB8A, APOLD1, FAM13A, C1R, EML1, TXNRD1, LOC283683, CSGALNACT1, GSTM3, SLC4A4, HOXC10, NOTCH2, PSME4, PSAT1, CCL13, FKBP14, ID1, KRT18, HMGN5, DDR2, GPM6A, SPINK1,
UCHL1, DUSP1, ZEB2, FOXF2, CLEC3B, ABCB6, HMGCS2, ELMO1, RASIP1, MDFIC, BICC1, SYNM, C1QA, DACH1, FHL1, TNS3, LCP1, TWIST1, SLC3A1, SEPTIN10, CCL4, KCNK3, PCP4, MFAP4, CADM1,
ATP8A1, MCOLN1, NNMT, AXL, MARCHF8, PLPP1, PKIA, CPM, SOWAHC, SFTPD, FAM110B, PPM1B, ARG2, CLDN5, TSPYL5, RAP1GAP, MS4A4A, GAREM1, PLAAT1, HACD3, HIP1, JADE1, COBLL1, VWF, MBNL2,
HYOU1, HMOX1, G6PD, PXDC1, SNCG, LAMP3, RADX, MLLT11, CRYAB, DEPP1, TUFT1, HERC5, RGS16, IDH3A, TMT1A, ALAS1, DNAJA3, UGT2B28, GGCX, TYROBP, ATP6V1C1, MYC, OS9, STON1, PRUNE2,
ADAT1, SCGN, TENT5A, TAX1BP1, SRPRA, FLRT3, CFD, UTP14A, HGSNAT, ANOS1, ZFPM2, PDGFRL, DDX3X, DIXDC1, ADARB1, ZHX2, SDC2, IL13RA2, PDE4D, ABCA3, SGK1, DUSP2, NAA15, CLCN4, ABLIM3,
PLEKHM1, CDC42EP3, FAM193A, PHACTR2, MAGEA1, ADCY9, H2BC9, AQP1, DNAJB14, CUX1, PPP2R2B, SNX10, GPX3, CLDN1, TENM3, ADGRG2, VCAM1, SMARCC2, RNF13, NEMP1, PAN2, HMGN3, PCDH17, MCTP2, ANKRD10,
LEF1, TGFBR3, CPD, SFRP4, ANK2, H2BC5, OGT, ADAR, GOLGA8H, DYNC1LI2, ASPN, FAM107A, SLC36A1, IFI44, MAN2A1, STC2, IFI44L, ORMDL2, KTN1, ST3GAL5, BCAP31, ADGRL3, CEP70, SLTM

Link: https://ncbi.nlm.nih.gov/gene/9263
